Gene set: CRCGN008_HEPG2_24H:P21
Species: Homo sapiens
Database: Harmonizome dataset Carcinogenome Chemical Perturbation Carcinogenicity Signatures
Description: nitrosoethylmethylamine 9.85 um perturbation at 24 h in HEPG2 (Carcinogenome)
Set type: small molecule perturbation
Association: gene-small molecule perturbation associations by differential expression of gene following small molecule perturbation
Measurement: gene expression by L1000 assay

Increased expression (44):
- CYCS (cytochrome c, somatic)
- HERC6 (HECT and RLD domain containing E3 ubiquitin protein ligase family member 6)
- PPARG (peroxisome proliferator activated receptor gamma)
- ABCC5 (ATP binding cassette subfamily C member 5)
- P4HTM (prolyl 4-hydroxylase, transmembrane)
- LSR (lipolysis stimulated lipoprotein receptor)
- BPHL (biphenyl hydrolase like)
- NUP133 (nucleoporin 133)
- ARL4C (ARF like GTPase 4C)
- PSMB8 (proteasome 20S subunit beta 8)
- RRS1 (regulator of ribosome synthesis 1)
- PMM2 (phosphomannomutase 2)
- SATB1 (SATB homeobox 1)
- ABHD4 (abhydrolase domain containing 4, N-acyl phospholipase B)
- KIF20A (kinesin family member 20A)
- SMAD3 (SMAD family member 3)
- RPS6KA1 (ribosomal protein S6 kinase A1)
- OAS2 (2'-5'-oligoadenylate synthetase 2)
- SQOR (sulfide quinone oxidoreductase)
- MAPKAPK5 (MAPK activated protein kinase 5)
- PACSIN3 (protein kinase C and casein kinase substrate in neurons 3)
- WASF3 (WASP family member 3)
- RBM34 (RNA binding motif protein 34)
- NPDC1 (neural proliferation, differentiation and control 1)
- ZNF589 (zinc finger protein 589)
- YTHDF1 (YTH N6-methyladenosine RNA binding protein F1)
- RAB21 (RAB21, member RAS oncogene family)
- ADH5 (alcohol dehydrogenase 5 (class III), chi polypeptide)
- PHF20L1 (PHD finger protein 20 like 1)
- TNIP1 (TNFAIP3 interacting protein 1)
- NUCB2 (nucleobindin 2)
- ITM2C (integral membrane protein 2C)
- BAX (BCL2 associated X, apoptosis regulator)
- MAT2A (methionine adenosyltransferase 2A)
- ISOC1 (isochorismatase domain containing 1)
- TM9SF3 (transmembrane 9 superfamily member 3)
- OAS3 (2'-5'-oligoadenylate synthetase 3)
- IKZF1 (IKAROS family zinc finger 1)
- TDG (thymine DNA glycosylase)
- SYNM (synemin)
- ZBTB35 (zinc finger and BTB domain containing 35)
- EXOC2 (exocyst complex component 2)
- RIPK1 (receptor interacting serine/threonine kinase 1)
- PSMB9 (proteasome 20S subunit beta 9)

Decreased expression (38):
OXA1L DCK CD320 GTPBP8 CDKN1B IARS2 USP6NL TIMM9 AZGP1 TARBP1 HMGCS1 CD58 PSRC1 BUB1B ICAM3 ATG14 RSRC1 RGS2 ETS1 WDR83OS FBXL12 NRIP1 COG7 GLI3 KIF1A
FAM171A1 HYOU1 DZIP1 SYNGAP1 ALDH1A1 PLCXD1 CPSF4 STARD13 ZFP91 BMP4 STRA6 MAPT TMEM267
